STAT3 SIRNA MDAMB157 HUMAN GSE85579 RNASEQ DOWN
Homo sapiens, ChEA3 benchmark signatures

Content: genes that go down after a single transcription factor is knocked out, knocked down or overexpressed (GEO study)

Genes (264):
ABI2, ACLY, ADCY8, ADGRA2, AGRN, AHNAK, AKAP9, ANKFY1, ANKRD52, ANLN, ANTXR1, APLP2, APOL6, APP, ARFGEF2, ARHGEF17, ASPH, ASPM, ATP13A3, ATRX, AURKA, AXL, BIRC6, BPTF, CALR,
CALU, CANX, CBFB, CBX5, CCDC88A, CD164, CD46, CDC25B, CDC50A, CDK6, CDV3, CEMIP2, CENPE, CENPF, CHD3, CHD4, COL14A1, COL3A1, COL4A1, COL4A2, COL5A1, COL6A1, COL6A2, COL6A3, COPG1,
CSE1L, CSF1, CTSA, CTSB, CTSD, CUL7, CYP1B1, DCAF7, DCHS1, DDX17, DDX3X, DENND2B, DICER1, DNMT1, EDEM1, EDIL3, EIF4G2, EML4, ENAH, F2R, FAM91A1, FBLN2, FGFRL1, FN1, FNDC3B,
FOXRED2, FRMD6, GAA, GALNT2, GANAB, GLG1, GNS, GRN, GTF2I, H2AZ2, HCFC1, HDLBP, HEG1, HIF1AN, HIPK3, HLA-A, HLA-B, HLA-C, HMGN1, HMGN2, HNRNPH1, HNRNPK, HOMER2, HSP90B1, HSPA5,
HTRA1, HUWE1, HYOU1, IFITM3, IGF2R, IL6ST, IPO5, ITGAV, KDELR2, KDM5C, KHNYN, KIRREL1, KPNA1, L1CAM, LAMA5, LAMB1, LAMC1, LAMP2, LARP1, LDHA, LENG8, LGALS3BP, LPGAT1, LRRC58, LY6E,
MAGED1, MAGED2, MAGED4B, MCAM, MDC1, MED13, MFGE8, MIA3, MKI67, MMP2, MRC2, MT-ATP6, MT-CO1, MT-CO2, MT-CO3, MT-CYB, MT-ND1, MT-ND2, MT-ND4, MT-ND4L, MT-ND5, MT-ND6, MTATP6P1, MTCL2, MTOR,
MTRNR2L1, MTRNR2L12, MTRNR2L6, MTRNR2L8, MXRA5, MYH10, NAV1, NF1, NFIB, NID1, NNMT, NONO, NOTCH3, NPC1, NPLOC4, NPTX2, NUCKS1, NUMA1, OSBPL5, OSMR, P4HB, PANK3, PAPOLA, PCDHGC3, PCOLCE,
PDGFRB, PDIA3, PDIA4, PDIA6, PDLIM5, PEAK1, PI4KA, PLCG1, PLPP6, PLXND1, PMEPA1, POLR2A, PPM1F, PRKD3, PRKDC, PRPF8, PRRC2A, PTK7, PTPN14, PTPRS, PURB, PXDN, RAB10, RAB11FIP1, RAD21,
RASA3, RC3H2, RHOBTB3, RHOC, RNF213, RPN2, RRBP1, S1PR3, SEC31A, SEL1L, SELENOF, SEMA4C, SH3BP2, SH3BP4, SH3PXD2B, SLC35E1, SLC39A14, SLC4A2, SMC1A, SMC4, SNRNP200, SOCS3, SON, SRRM2, SSR1,
STAG2, STAT3, STT3A, STT3B, SULF2, SUN2, SURF4, SVEP1, TACC1, TAPBP, TGFB2, TGFBI, TGFBR1, TIMP1, TMBIM6, TMED5, TMEM123, TMEM132A, TMEM214, TMEM245, TNFRSF21, TNPO1, TNS3, TOP2A, TOP2B,
TPP1, TPR, TRIB2, TTC3, TWSG1, UBE2D3, USP11, USP22, USP9X, VCAN, WASHC5, WDFY1, WDR62, ZC3H11A
